haloperidol-1024
Homo sapiens, Harmonizome dataset CMAP Signatures of Differentially Expressed Genes for Small Molecules

Set type: small molecule perturbation
Association: gene-small molecule associations by differential expression of gene following small molecule perturbation
Measurement: gene expression by microarray

Increased expression (100):
A4GALT, AGFG1, AKAP13, AP4E1, ATP11A, ATP9A, B4GALT1, BTD, C22orf46P, CAMKK2, CASP1, CBFA2T2, CCNJL, CDK3, CHST8, COX6A2, CPQ, CRKL, CYP2R1, DDIT3, DDIT4, DGKA, DMXL2, DNAJB12, DNMT3A,
DTX2P1-UPK3BP1-PMS2P11, EHMT2, FBRS, FGF2, FLJ22184, GBP2, GGA1, GLE1, GSAP, GSTCD, GYG2, H2BC4, HIP1, HLA-F, HMOX1, HROB, IL1R1, INHBE, JAKMIP2, KAZN, KDM4C, LIN7A, LOC100286895, LPIN1, LSS,
LYST, MAP4K2, MAPK7, MED28, MIOS, MPP2, MVP, NDUFB8, NEB, NEDD4L, NF2, NIPAL2, NKX3-2, OASL, OGFR, PBXIP1, PKP3, PLA2G3, PLA2G6, PPIL2, PPP1R37, PTP4A3, QTGAL, QTMAN, RCAN2,
RHBG, RPS6KA5, RUFY3, SERPINB9, SFTPB, SIX1, SOS2, SRCAP, ST8SIA4, STARD3, SWAP70, TAOK2, TBC1D17, TMEFF1, TREM1, VEGFA, VPS13D, VPS50, ZER1, ZNF10, ZNF34, ZNF362, ZNF573, ZNF639, ZZEF1

Decreased expression (98):
RP2, RNF39, CLCN2, NMU, FOSL1, CDC42EP1, OLFML2A, CPTP, GRTP1, MED9, PPT2, GFPT2, BMAL2, LAMB2, STK16, GPATCH3, CORO2A, CISH, TNS2, SNAPC2, OSMR, GLB1L, EEF2KMT, POU2F1, IFIT5,
FER, LRRC8E, DEAF1, CLUHP3, PP14571, CFD, STBD1, NR1H2, USP36, BATF, ITPKC, TMEM120B, FAAP24, TTC23, ATP7A, POLH, ARHGAP10, TAF15, ACTR8, PPARG, KRT15, NPIPB15, CCNO, NPM3, CLIP4,
CAMTA2, SYT17, CCNK, ASPHD1, CUEDC1, LOC730101, PLCB3, FKBP10, AFAP1, MAPK12, CHST10, CCT6B, ARHGEF17, IPO8, GTF3C5, PCDHA6, LRRC20, SPIDR, ABCC6, ZBTB48, PGPEP1, SCD5, SNHG3, LCP1, LRRC61,
ADM, DGKE, WWC2, MAFB, GID4, CEBPA, LIN7B, PEX26, RNF126P1, ABCA11P, NRGN, PTTG3P, IL15RA, TNIP1, TAF13, LOC100272216, SH3GLB2, MB, BCL9, MDM4, DLEU2, ARHGEF26, MRPL52
